Gene list: LJP008 PC3 24H-CGP-60474-0.12
Species: Homo sapiens
Database: Enrichr library LINCS L1000 Chem Pert
Set type: genes differentially expressed after treatment with a drug or compound
Resource: https://clue.io/

Up-regulated or higher (133):
MCCC2 COXFA4L2 TIPARP FOSB XYLT1 PSENEN SNX10 NR4A2 AMFR ASMTL VAV3 BHLHE41 PIK3R1 SCARB2 CTSO TBC1D9 ADIRF LOC339290 DDX3Y BBLN VEGFA CXCL8 CDKN1B PTGS1 MYC
LRBA ZNF331 NTRK2 ALDH5A1 GATAD1 ALDOA FIS1 ALOX5 MAOA PRPF4 GCLC VTCN1 TMSB15A NRIP1 ORAI2 PRKAR2B SLC39A6 KLF9 NR4A1 NINJ1 ATP2B1 PDK4 RPL31 CTSS P4HTM
PCBP2 MT1E WSB1 ITM2C GLIPR1 ACKR3 RBKS H1-2 FOSL2 CADM1 CLU TMEM47 APOLD1 ADD3 LYN KDM5D NRCAM DST REEP5 CYP1A1 BIRC3 SELENBP1 TMEM259 TNFSF10 RHOBTB3
PDZK1 ERBB4 TMT1A EGR3 HLA-DQA1 GOLGA8A ZBED2 IGFBP2 NUCB1 EIF1AY ATF3 CCN2 FRY IFITM1 ITPR1 E2F2 CCL8 ALG13 DSE SELENOP DCLK1 CPM OLFM4 MXI1 SHC1
EMP1 GDE1 LOX SULT1A1 EGR1 MAMLD1 COL11A1 SLC6A8 RPS4Y1 XAF1 TXNIP PLPP1 NTS PRKCI SYBU VWA5A FBLN1 STC1 NR1H2 PCOLCE2 TCF4 INPP5F NR4A3 ISYNA1 AP2M1
ENPEP ADCY1 MCFD2 IL1R1 MAFF SEL1L3 FABP6 ENO2

Down-regulated or lower (118):
ABCF3, ACBD3, ADO, AHNAK2, AKR1B10, ARMCX6, ATP1B1, AURKA, CALML3, CD164, CD24, CDC20, CDC25B, CDK1, CEACAM5, CENPU, CHI3L1, CHORDC1, CSE1L, CTSE, CX3CR1, DCK, DCN, DKK1, DLGAP5,
DLK1, DNAJB1, DPYSL2, EIF3M, EIF5, ELF5, EPHA3, FABP5, FERMT1, FGG, GINS1, HOPX, HP, HSPA8, HSPH1, IDH3B, IDI1, ITPKB, KCNN2, KCNN4, KCTD12, KRT14, KRT15, KRT23, KRT6A,
KRT6B, KRT7, KRT81, LDLR, LUM, LY6D, MALL, MARCKS, MARCKSL1, MELK, MKKS, MKNK2, MUC5B, NMI, NOP56, NUP62, PACSIN3, PANK2, PARP2, PCLAF, PCNA, PEG3, PKP1, PNP, POLE2,
PSMG1, PTGIS, PUF60, RAE1, RAN, RFTN1, RGS2, RPS11, RTRAF, S100A10, S100A7, SAR1A, SERPINB5, SFN, SLC24A3, SLC43A3, SMC4, SNRPB, SNRPB2, SPINK1, SPRR1A, SPRR1B, SRGN, STIP1, TCN1,
TFAP2C, TGFBR2, TIMM9, TIMP1, TM4SF1, TMEM97, TUBA4A, TXLNA, UBE2C, USP22, USP7, VGLL4, VPS28, WIPF1, WWTR1, XIST, XPO7, ZDHHC7
